Organism: Homo sapiens
Source: Enrichr library LINCS L1000 Chem Pert Consensus Sigs
Set type: genes differentially expressed after treatment with a drug or compound
Resource: https://maayanlab.cloud/sigcom-lincs/#/Download

Up-regulated or higher (247):
HOMER2, TRIB2, PPRC1, ECHDC3, EPHA2, SETBP1, ARHGEF7, PLXND1, ANPEP, SPP1, ABCC5, TRIM9, SERPING1, DDX10, CITED1, CLNS1A, LYN, SFRP4, CCL4, ALDH1A3, LRIG1, RSAD1, MYLK, AGTR1, SOX11,
GALNT11, COTL1, RERE, LONP2, PUM3, GNAL, MECOM, SMYD2, GBP2, CDKN2A, SPON2, STUB1, S100A11, GSTT1, PPARG, ADGRL4, BHMT2, NACC2, CALB1, DYSF, SIK3, KIF20A, CD14, MCAM, EDNRB,
TWNK, ENPP2, NES, LPCAT1, ESF1, PLAAT3, TBL1X, ASAP2, GK, OLFML2B, CXCL1, CDK5RAP3, ACSL1, MYOF, BBOX1, SHLD2, GABRE, PITRM1, RBM34, DDX3Y, UCK2, HMG20B, CCDC86, LAMA4, SLC20A1,
TAOK3, SNTB2, CDK2AP1, ITGB1BP1, ABLIM3, FCER1G, CHN1, REG1A, TENT5A, HOXB2, ADGRE2, KANK1, PSMD11, NSFL1C, RBM6, CXCL14, ATP1A2, PWP1, TEX10, NETO2, PTEN, KIF5B, TMEM176B, HSPA8, RPL10,
SLC29A1, SPATS2L, SYBU, KLK6, FGL2, POLG2, MFNG, RPS4Y1, SEC14L1, TFF3, FIS1, SH3BP4, DDX39A, METTL3, CUX2, STX3, COLEC12, CEACAM1, MCTP1, PGAM1, NVL, PFKP, TYMS, CUL1, TNFRSF21,
KDM5D, LPAR2, CDH5, SPRY2, CARD10, CST7, C2CD5, SERPINI1, CNDP2, SERPINA1, TIMM13, GRWD1, FABP5, EIF3A, PCSK5, PTN, SOX13, CHMP6, SCGB1D2, PLK2, HNRNPA2B1, LGR5, TRIO, DHRS11, FNDC3B,
HOXB6, CD93, ZFC3H1, ELAC2, SUV39H1, PLSCR3, TPPP3, PODXL, PXN, MAP4K4, ARID1A, CTBP2, CCNF, GGA3, PEX11A, GALNT3, CD8A, DDX5, ANK2, CBX1, PLAT, SERPINB6, POP5, SNRNP70, NME1,
TMEM176A, HSPB8, GPATCH8, CYFIP2, PUS7, FKBP11, TNC, AMACR, NOP56, TGFBI, CCR2, PLXDC1, NELL2, CDA, MRPS2, BPGM, ANGPTL4, RGS5, GRIA2, REG3A, PPP1R26, SFRP1, S100A10, MAST4, LUC7L3,
MPPED2, CRK, VPS16, CCL2, CAMK1, MMS19, DPP4, FGF13, ARL4A, STC1, SCGB2A2, CAMKK2, PCNA, TCN1, SALL1, SLC4A4, MCM3, LAMA3, MRPS16, RTN1, EIF1AY, ARAP3, TP53I3, NOTCH1, CTNS,
SNX10, FCER1A, GZMA, NR2F1, SPRY1, DENND1B, PCDH17, PPP2R5A, ETV4, SRM, NPTX2, PAK1, RBPJ, EFHD2, GUCY1A1, IL17RB, EML3, FEN1, SORBS1, A2M, EIF3B, POLR3G

Down-regulated or lower (245):
ACADM, ACBD3, ADAMDEC1, ADH1C, ALCAM, ALDH1A1, ALDH2, ALDH5A1, AMIGO2, ANKRD46, ARHGAP32, ARMCX3, ARPP19, ATF3, ATP2B1, AZIN1, BAD, BANF1, BCAS2, BCL10, BEX4, BNIP3L, BSG, BTG2, C7,
CAMK2N1, CAMP, CASP10, CAV1, CAV2, CCL20, CCN2, CCNC, CD164, CD40, CD52, CD83, CDK9, CDKN1A, CEACAM6, CEBPG, CEP57, CEPT1, CHIT1, CHMP5, CHRNA3, CHST15, CIB1, CITED2, CKB,
CLCA2, CLDN1, CLDN10, CLINT1, CMPK1, CNN3, CNTN1, COG5, COL11A1, COLEC11, COMT, CRYAB, CSTA, CTBS, CTNNB1, CYB5R2, CYP4B1, DAZAP2, DCN, DDIT3, DDIT4, DHCR7, DIPK1A, DKK1, DKK3,
DLD, DLK1, DNAJB1, DNAJB4, DNAJB9, DOK5, DPYSL3, DSE, EAPP, ECM1, EIF5, EIF5A, ENPP1, EPHX1, ERP44, FAM171A1, FGFR3, FHL1, FOSL2, FTH1, FXYD3, FZD6, GADD45B, GAPDH, GCH1,
GLTP, GNAI1, GNG4, GOLT1B, GRAMD2B, GSTM3, GSTP1, GULP1, HACD1, HBB, HDDC2, HNRNPL, HSPB1, ID3, IDH2, IFI6, IGFBP5, IKBKE, IRF6, JUNB, KDELR3, KIF2C, KLF10, KLF2, KLHL24,
KLK1, KRT19, KRT5, KYNU, LAMP3, LCN2, LUM, LY75, MAB21L2, MAGEA3, MAGEA6, MAGED1, MAMLD1, MAP1LC3B, MAX, MB, MCL1, MEF2C, MFAP5, MKNK2, MLF1, MOB4, MOXD1, MS4A12, MSMO1,
MT1E, MT1F, MT1G, MT1H, MT1HL1, MT1M, MT1X, MT2A, MUC1, NDUFB5, NEBL, NFAT5, NMU, NPDC1, NPY, NR4A1, NR4A2, NT5E, NUPR1, NXPE4, OAT, OPTN, PDCD4, PDE4B, PDGFRA,
PDP1, PEG10, PEG3, PERP, PFN2, PIGP, PJA2, PLA2G2A, PLAC8, PLLP, PLPBP, PNRC1, POLR2I, PPP1R3C, PRG2, PROM1, PRPF4, PTP4A1, PTX3, RASGRP1, RFC5, RNASET2, RPL13, RPS5, RRAGD,
RUBCNL, S100A7, S100A8, SAT1, SDC4, SEC63, SEMA3C, SERINC1, SGCE, SGK1, SH3BGRL, SHC1, SIK1, SLC2A10, SLC31A1, SLC38A2, SSPN, SST, ST6GALNAC2, STAR, STAT1, TBC1D9, TCEAL9, THBS1, TMEM106B,
TMEM14B, TMEM45A, TMEM50B, TNFAIP3, TPD52L1, TRAM1, TSC22D3, TSNAX, TSPAN13, TSPAN7, TSPYL1, TSPYL5, TTC3, TUFT1, U2AF1, WFDC1, WTAP, YPEL5, ZFPM2, ZNF331

Gene set: Dimethyl-Fumarate
